# USP18

Organism: Homo sapiens
Source: Harmonizome dataset LINCS L1000 CMAP CRISPR Knockout Consensus Signatures
Set type: gene perturbation
Association: gene-gene associations by differential expression of gene A following perturbation of gene B
Measurement: gene expression by L1000 assay

ubiquitin specific peptidase 18. The protein encoded by this gene belongs to the ubiquitin-specific proteases (UBP) family of enzymes that cleave ubiquitin from ubiquitinated protein substrates. It is highly expressed in liver and thymus, and is localized to the nucleus. This protein efficiently cleaves only ISG15 (a ubiquitin-like protein) fusions, and deletion of this gene in mice results in a massive increase of ISG15 conjugates in tissues, indicating that this protein is a major ISG15-specific protease. Mice lacking this gene are also hypersensitive to interferon, suggesting a function of this protein in downregulating interferon responses, independent of its isopeptidase activity towards ISG15. [provided by RefSeq, Sep 2011] (NCBI Entrez Gene Database, 11274)

Increased expression (250):
ISG15, XIC, IFI27, MX1, IFI44L, IFI44, TRIM22, GAPDH, IFIT1, TNFSF10, IFI6, MX2, MT1E, RBMS1, IFIT3, DNAJA3, MT1H, MT2A, CEACAM6, DKK1, KRT7, NFATC3, CCNA2, ZNF281, BST2,
PLXNB2, PILRB, MT1HL1, XAF1, KDM6A, CDKN1A, PEG10, GPRC5A, ALB, IRF7, SAMD9, RABGGTB, S100A9, RPS27L, OAS2, ANXA3, DTX4, MT1G, CD55, LSM5, SLC6A14, CITED2, OAS1, DDX21, OAS3,
IFIH1, EZR, MGLL, CTNND1, LRRFIP1, HSPA1A, RASSF2, RAB9A, CXCR4, AZGP1, MT1X, MTUS1, IRF9, H2BC5, DDX3X, SMC1A, WSB1, STAT1, CCN2, GOLGA8A, LGALS3BP, FSCN1, INHBB, SPINK1, RSAD2,
CRK, NT5E, C4BPA, MET, DEFB1, CHST15, HK2, AMOTL2, ADI1, DOCK9, PUDP, HSPE1, TFRC, GREM1, DYNLT1, SGK1, MVP, NFKBIA, ATF3, HERC5, KPNB1, RBM47, SLC31A2, HERC6, ZMAT3,
AGRN, NCF2, CAV2, AFF1, PDGFC, RUNX3, CNN3, ZYX, ZC3HAV1, H2AC6, MAMLD1, FGG, SCPEP1, CTSA, JMJD6, IER5, ASAP1, VTN, SLC35D1, IPO13, DMXL2, MYO1B, SP100, DHCR24, PLAAT4,
TNFRSF10B, SLC30A1, HMOX1, PKD1P1, HSPH1, DUSP5, GRAMD2B, ENAH, FHL2, CAPN2, JPT1, GAREM1, BIRC3, OASL, PLXNA1, PNN, GADD45A, PXDN, CAV1, TAF1D, FGB, TMEM63A, GCNT3, ORM1, DDX60,
NXF1, GLS, KRT17, STX3, ZNF512B, CXCL8, BAZ1A, PAPSS2, LUC7L2, JAK1, FNBP4, PARP12, HSPD1, THBS1, SDC4, SH3GLB1, FGA, TIMP1, GAA, ETS2, SEC14L1, PIK3C2B, MAFG, NAV2, FBXL12,
ANXA1, FOXO1, BCAR3, KRT23, CASP7, OSBPL9, SLC34A2, SCGB2A2, NPIPA1, FABP4, NEAT1, STAT6, SERPINB2, PLK2, FDXR, FBXW7, HSPA9, SP110, GBP1, BATF, TMC5, GBA1LP, HBEGF, TES, HSPA4L,
PHLDA1, AREG, LYPD1, CYP1A1, IGF2R, CRIM1, DAPK1, AHCYL1, S100A11, CA2, TDRD12, HSPA6, ZFC3H1, LRP4, GALNT6, VTCN1, EIF1AX, DNAJA1, IFIT2, S100A12, PLAAT3, RIN2, ACAA1, MXI1, TRIP6,
CD93, HSP90AA1, CCNL2, TNFRSF21, CRABP2, LRP8, RBM5, STS, CFI, PABPC4, SERPINE1, PRRC2C, EIF2AK2, MT1F, MRPL18, DRAM1, TCN1, GPR137B, DNMT3A, SASH1, EIF6, KLF7, LEPROT, MSANTD2, HBP1

Decreased expression (248):
RPS4Y1, MAP7, KDM5D, EIF1AY, CHEK2, GRIA2, GPM6B, GNAS, DACH1, FABP7, MLF1, PLA2G2A, PUF60, LTF, QPCT, CPA3, PCSK1, USP7, RTN1, FCER1A, TMEM158, DLK1, SRPX, BCL11A, SNX10,
FAR2, MAP2K6, PRUNE2, TATDN2, MAP3K5, IMPA2, DEPTOR, MB, SLC25A14, PHYH, NFKBIE, PPP2R3C, TRMT2B, ELP5, PITX3, PDLIM3, DDX3Y, NRCAM, PRKACB, ECI2, IGFBP6, HBB, VCAM1, TMEM38B, GPX3,
AMD1, COL6A2, SLC26A2, AKAP7, IL13RA2, CCNB2, UBL3, PKIG, ZNF329, TXNIP, TBC1D31, GLO1, CPVL, TPSAB1, RAD23B, NNMT, GSTT1, TSPAN13, MBL2, COQ8A, CD2, SIRT5, RNASEH2A, APPL1, PRIM1,
TMEM47, DET1, GSAP, P2RY14, USP9Y, SLC47A1, PAK1, SORBS1, LEPR, DCPS, CD69, NEK2, BIRC5, NES, ATP8A1, TNNT1, TSPAN7, POLE2, SYNE1, CIT, NTS, KLF9, BABAM2, CHI3L2, CETN2,
NFATC1, CDH1, SKIC8, XYLT1, GUCY1A1, HPF1, KLHDC3, ADAMTS1, OCRL, KIF20A, FBXO11, DLGAP5, PPM1H, MRPS16, TUBA1A, LCK, PELI2, PTTG1, ACTA1, PFN2, PRMT1, NQO2, IRX5, TENT5C, SERPINB6,
PCOLCE2, CXCL5, HMGN5, LGR5, DNASE2, HMGB2, PEX7, NUCKS1, PRR7, APOBEC3B, GPM6A, RPA3, LRRC17, ODC1, ADAM28, TAF15, TMEM187, SPON1, PLPP3, FBXO3, ADAMDEC1, PSRC1, CD1E, UBE2S, NFASC,
LUM, DPYSL2, ACP3, CXCL3, NUDT1, PTGDS, ARB2A, TRMT5, RPS5, G6PC3, AKT3, SLN, AGTPBP1, CYBA, ZNF226, SORT1, HEBP2, RPS6KC1, NR1D2, COL1A2, AURKB, TYRP1, H2AX, KLHL41, ANGPT1,
UFSP2, DPY19L2P2, CD8A, DMAC2L, EFNB2, CEP15, CDC20, ART3, ZBED8, NPY, GFAP, GNG10, NT5DC2, SEPTIN9, ARHGEF9, FBLN5, RMI1, ZDHHC4, TECR, AAGAB, FKBP3, ZNF274, PTK2, ZIC1, SERPINF1,
NRN1, AGTR1, LOX, LOC730101, TUBB2A, SRSF3, MYCL, TMEM231, TM9SF3, TPGS2, PSIP1, MNS1, HMGN4, PRAME, ME1, CKAP4, NDN, DHFR, NAV3, CENPU, SSX2IP, SCRG1, SLC39A4, ID4, ITGAE,
RETREG1, SPARC, ABCC4, MYH2, TOP2B, ALDH1A2, IDH2, PDK3, VBP1, LRBA, KDELR3, ICA1, DNMT3B, ALDH1A1, CCNB1IP1, RCAN2, PPP1CC, LXN, ZSCAN18, CTSK, CCR5, RNF130, KIF15

Link: https://ncbi.nlm.nih.gov/gene/11274
